Organism: Homo sapiens
Source: Enrichr library LINCS L1000 Chem Pert
Set type: genes differentially expressed after treatment with a drug or compound
Resource: https://clue.io/

Up-regulated or higher (62):
GHRHR, BCL6, OLFML2B, ESR1, CLEC1B, ATRX, BLMH, DDX3X, CDC14B, ABCA1, NRF1, AKT3, PTPRF, ARFRP1, H3C8, LPGAT1, ARL3, GRM1, BTF3, KNG1, ALDOA, CDKN1A, ANKRA2, NMT1, BMP3,
ALDH6A1, LEF1, ZNHIT6, MAP1A, DIPK2B, ABCC3, ABAT, TAF7L, ATP2C2, ACOX1, B4GALNT1, ARHGAP28, ETF1, EPHB1, ZNF79, GP9, TMEM267, RASGRP3, DUSP7, BTD, HCG4B, CAPZA2, ASB6, BCLAF1, APOOL,
GART, ALDH9A1, GPC4, RBMX, GGTLC1, ARIH1, ITSN1, DOCK9, HSPA13, CACNA1G, DUSP3, ZWILCH

Down-regulated or lower (65):
- ABR (ABR activator of RhoGEF and GTPase)
- ACAA2 (acetyl-CoA acyltransferase 2)
- AFF1 (ALF transcription elongation factor 1)
- ANP32A (acidic nuclear phosphoprotein 32 family member A)
- APEH (acylaminoacyl-peptide hydrolase)
- APOE (apolipoprotein E)
- AREG (amphiregulin)
- ATAD2 (ATPase family AAA domain containing 2)
- ATP2A3 (ATPase sarcoplasmic/endoplasmic reticulum Ca2+ transporting 3)
- ATP2C1 (ATPase secretory pathway Ca2+ transporting 1)
- ATP5MJ (ATP synthase membrane subunit j)
- BMP15 (bone morphogenetic protein 15)
- BNIP3 (BCL2 interacting protein 3)
- BTF3P11 (basic transcription factor 3 pseudogene 11)
- CACNA1I (calcium voltage-gated channel subunit alpha1 I)
- CASK (calcium/calmodulin dependent serine protein kinase)
- CCDC6 (coiled-coil domain containing 6)
- CDC14A (cell division cycle 14A)
- CDC14B (cell division cycle 14B)
- CHAC1 (ChaC glutathione specific gamma-glutamylcyclotransferase 1)
- COPS7B (COP9 signalosome subunit 7B)
- COX7C (cytochrome c oxidase subunit 7C)
- CPOX (coproporphyrinogen oxidase)
- DDR2 (discoidin domain receptor tyrosine kinase 2)
- DMP1 (dentin matrix acidic phosphoprotein 1)
- DNAJC6 (DnaJ heat shock protein family (Hsp40) member C6)
- DNTTIP2 (deoxynucleotidyltransferase terminal interacting protein 2)
- DR1 (down-regulator of transcription 1)
- EDDM3B (epididymal protein 3B)
- EIF4B (eukaryotic translation initiation factor 4B)
- ENPP1 (ectonucleotide pyrophosphatase/phosphodiesterase 1)
- FAM234B (family with sequence similarity 234 member B)
- GGCX (gamma-glutamyl carboxylase)
- HEY1 (hes related family bHLH transcription factor with YRPW motif 1)
- HNRNPA3 (heterogeneous nuclear ribonucleoprotein A3)
- HUNK (hormonally up-regulated Neu-associated kinase)
- HUS1 (HUS1 checkpoint clamp component)
- IFNGR1 (interferon gamma receptor 1)
- IL22RA1 (interleukin 22 receptor subunit alpha 1)
- ITGA5 (integrin subunit alpha 5)
- ITGA6 (integrin subunit alpha 6)
- JUN (Jun proto-oncogene, AP-1 transcription factor subunit)
- KDM4B (lysine demethylase 4B)
- KLHL26 (kelch like family member 26)
- LILRB3 (leukocyte immunoglobulin like receptor B3)
- METRN (meteorin, glial cell differentiation regulator)
- MFNG (MFNG O-fucosylpeptide 3-beta-N-acetylglucosaminyltransferase)
- MPC1 (mitochondrial pyruvate carrier 1)
- NRG1 (neuregulin 1)
- OR10J1 (olfactory receptor family 10 subfamily J member 1)
- PPP2R3B (protein phosphatase 2 regulatory subunit B''beta)
- PRB1 (proline rich protein BstNI subfamily 1)
- PRDX6 (peroxiredoxin 6)
- PTGDR (prostaglandin D2 receptor)
- PTGES (prostaglandin E synthase)
- SGF29 (SAGA complex associated factor 29)
- SLC2A6 (solute carrier family 2 member 6)
- ST8SIA3 (ST8 alpha-N-acetyl-neuraminide alpha-2,8-sialyltransferase 3)
- TALDO1 (transaldolase 1)
- TANC2 (tetratricopeptide repeat, ankyrin repeat and coiled-coil containing 2)
- TBC1D1 (TBC1 domain family member 1)
- ZNF492 (zinc finger protein 492)
- ZNF821 (zinc finger protein 821)
- ZNF83 (zinc finger protein 83)
- ZNF862 (zinc finger protein 862)

Gene list: CPC009 HA1E 6H-BRD-K52446745-10.0
